Gene set: shikonin
Species: Homo sapiens
Database: Harmonizome dataset LINCS L1000 CMAP Chemical Perturbation Consensus Signatures
Description: A naphthoquinone that has formula C16H16O5. (Chemical Entities of Biological Interest Ontology, CHEBI_81068)
Set type: small molecule perturbation
Association: gene-small molecule associations by differential expression of gene following small molecule perturbation
Measurement: gene expression by L1000 assay

Increased expression (339):
SLC35G2, MOK, SIGLEC15, ATF1, FANCC, TBP, NKTR, EPHA4, NHLH1, MZF1, MYO16, UGT2B17, DLX4, TNF, FAIM, GABRA5, FXYD3, CACNA1D, ZG16, AGR2, APBB3, MTARC1, ADCYAP1R1, LIMD2, CLCN2,
OPLAH, TFF1, RPS15, TRMT13, NUDT4, RDH16, GRK4, SSTR2, IFT81, PRPF3, ITGA7, BMP6, PFKFB1, ATP12A, TEKT2, DCPH1, ZNF24, PPARGC1A, GALT, BCAS3, LHX1, METTL3, FIS1, PSD4, TATDN2,
BBS4, CYP26B1, POLR3C, HYAL4, TMEM53, ADRB3, CREBZF, RBKS, USPL1, NELFE, ARID3B, ANKRD28, CWC25, NRL, NEDD9, EYA2, LPXN, MLPH, NOS2, PRUNE1, RPL37A, CLTCL1, METTL17, PIP4K2B, RFC5,
BIK, AANAT, EIF2B4, RDH5, ACACB, HAL, DSCAM, NPY5R, TMEM187, RAB11A, SUCLG2, GRAMD1C, ANXA9, B4GALT1, FAF1, KRT9, LTBP1, NPPA, SPINT3, MST1, PTPRT, AURKB, NEUROD6, WSCD1, CALHM2,
NLRP2, KHSRP, SCAPER, PDE7B, ABCA5, RGP1, ZBBX, DDIT3, RHOF, SCAND2P, ACAA1, KCMF1, TOB1, EIF2B1, CAAP1, MUC2, PDIA5, ADCY6, INO80B, MSRB1, CYP3A5, WNT10B, CARMIL1, DNAAF11, RITA1,
DNM1, PLIN4, WNT4, ST20, DUSP2, MAP2K6, CAST, OGT, PLSCR4, CLCA1, ICAM3, CST8, WDR62, GCDH, PSMD6, TERT, E2F2, KYAT1, ACTMAP, SMUG1, ANKS1A, NIPSNAP3B, IFT88, PPIA, DYNC2I1,
RPL23A, TEDC2, SRD5A1, CDA, TMPRSS4, DEFA5, NOTCH2NLA, KIT, GSTK1, ADSS2, GIN1, ANXA13, SLC26A3, POLG, S1PR2, GYG2, NINL, CHRNA1, ZBTB48, MARCHF6, RPA4, SPINK4, CAV3, AGL, GGTLC2,
ENSA, METTL22, EPHB2, MYO5C, FMOD, PDE6A, POSTN, ACTN2, NFKB2, PMEL, KISS1, UGT2B28, MRPS14, PNN, COG2, TECPR2, NAA16, HEMK1, DAB1, LRP4, LHX6, DDX42, TCP10L, IGFLR1, GPR132,
CA5A, P4HTM, HOOK2, GPRC5C, TRIM32, DDX11, MAP3K12, WDR91, CHRNB2, UPF3B, TNFSF9, ADPRH, PNKP, GPD1L, GPAA1, ZSCAN16, KCNS3, CTNND2, CDHR1, VPS28, SS18L1, MYBPH, GUCA1B, SNHG20, PLEKHF2,
SMC6, CCNL2, FOXJ1, YIF1B, SMARCD3, ANO10, HMGB3, NT5M, ALK, USP19, CALCRL, PPP1R1A, IVNS1ABP, CHKA, SKAP1, KLHL12, TRPM4, NFATC4, CARD14, RND2, PITPNC1, CIDEA, PLCB1, RHOT1, GDF11,
ZC3H13, GUCA2A, LTN1, NTS, ACAD8, CSPP1, GOLPH3, ATP2A3, ACTR8, BTD, TREML2, TAF4, SPACA9, METTL9, EED, CENPBD2P, NAAA, ARFRP1, TTN, DOCK9, PER3, CARD8, ARHGEF26, PURA, RAB5A,
OR10J1, ZNF589, MED20, ALOXE3, RABIF, POLE2, ABCA7, SRGN, TCF7L2, FEM1B, PARP3, ST6GALNAC2, MIR9-1HG, HDAC11, SPATA2, NTHL1, GHRH, SMAD2, RBM19, SIK1, FLRT3, CROT, ZNF22, PYCARD, KPNA1,
CHST8, IL11RA, CST4, PHF11, PRDX2, KCNA5, ITPK1, ADO, AGPAT3, NFX1, AGBL2, ZBED5, ADGRE1, NAB2, ADIPOR1, CYP2C18, UBE2E1, EXOSC4, ZNF592, ADH1C, POU2F2, BDH1, NPTN, SDCBP, LTB4R,
ABCG4, EPB42, CFP, VILL, TPBG, ENDOG, RAC2, GPR12, DHRS1, C11orf21, NOD2, ZNF302, DNASE1L2, PNMA3

Decreased expression (298):
SPAG4, ACTB, ZNF155, IGLL1, CCR6, PFN1, PLEKHM1, NACAD, TMX2, DBH, SHC1, EPYC, OR2W1, DRAP1, EIF1, CD96, LAPTM4A, CMKLR2, POU1F1, PTGFR, LINC00588, BCL2, KCNE4, OGFOD1, CD180,
DNM3, RTN1, PRRG1, CHEK1, BBX, TSHB, VGLL1, NIPAL3, QDPR, PTK7, CRTAM, SCN2B, BPNT1, BRD7, NOTCH1, JUND, YWHAH, TNFRSF21, MDM2, DPEP1, CCDC6, SNAP91, OAT, ERI3, GUCY1A1,
ANK2, CYP19A1, KCNH2, PLCL1, SSR2, RAB33A, NIBAN1, ELOVL1, EEF2, GPR6, PDK1, DERA, MTAP, PLA2G1B, UQCRH, TIMM23, ATP11A, SYN3, PRPS2, ARL2BP, CERS6, ETV1, RPL13A, FABP4, GAGE1,
A2M, PRSS1, PCDH11X, CMKLR1, GNRHR, JUP, CASP10, GS1-600G8.3, UQCR10, ZFYVE9, LSM7, SYT11, P2RY10, TFG, FAM163A, MICU1, DERL1, GCNT2, UPK3A, TSPYL1, TRPM1, BUD23, CLIC1, TUBA3D, FAIM2,
ZNF492, RUSF1, TLR8, GLUD1, TJAP1, BSDC1, GOT2, ARHGAP22, P2RX5, CLDN7, STIM1, HPGDS, POLH, AGTR2, RHOA, TAGLN3, CNKSR1, ADGRB3, SLC13A1, ANTXR1, NOVA2, SLC22A11, FKBP14, KRT84, RUBCNL,
SLC18A2, HAND2-AS1, NOD1, MED8, CRCP, CPSF7, EIF1AX, SEC61G, STMN4, GRM3, CHM, PDLIM3, B4GALT6, CTNND1, NPY6RP, GHRHR, OGDH, HNMT, LAD1, SAGE1, SPOCK1, PDE10A, ERH, POLR1F, NKX6-1,
SLC5A12, HOXD1, KLHL1, KRTAP4-7, NPDC1, GLS, QSER1, SLC25A6, SLC2A8, HABP4, SLC29A3, POU4F1, CIITA, SLC25A30, RHD, PABPC1, SMAGP, HSP90AB1, TCEAL4, CHCHD2, MRPL4, PDE1A, TRIM31, INCENP, BNC2,
PPARA, DDAH1, CDR1, NAE1, LGR5, PCBD1, CGREF1, MED27, CD38, R3HCC1L, MYO15A, FRS2, GH2, TSR2, POLR2C, DDX43, TDRD12, SCRG1, TAAR5, TULP4, AFF4, MCUR1, SNRPD3, RAB32, THBS1,
IL13RA2, PKD2L2, MMP27, IL9, PADI3, TUBA1B, MXD1, SPOCK2, TRAPPC2, GRM6, SEPTIN10, CEP164, NR4A3, NCDN, PSPH, CPM, TASOR2, MMP7, SMURF2, TNKS2, SMCHD1, TES, COX7C, GNAQ, PRKAB1,
CDKN1B, PLAU, FSHB, LPAR3, SVEP1, PTK2, STAC, GCK, GLRA3, PCSK1N, ITGB1, NDUFAF5, DARS2, USB1, JPT1, PRDX4, ST6GALNAC5, KPNA5, IMPA2, MBTPS2, MC1R, RNF114, METTL4, CAVIN1, NACA2,
IGFBP7, NFASC, CPT1A, VCPIP1, ARHGAP6, BICDL1, SKI, KLF3, ZNF695, SEMA3D, SUPV3L1, MATN3, CIAO2B, TBL1Y, EIF5A2, COX4I1, BCL7B, CDK5RAP2, TOMM34, ITIH5, NOP10, MAN1A1, TYMS, GRM4, RNPEP,
RPS20, LINC00667, PSMB6, GTPBP10, SPINK1, FXR2, ARSB, LHFPL2, OGFRL1, KCNG1, BTF3, TMEM161A, LSM2, NDC1, CXADR, PFKFB4, KLHL27, ZNF528, VEGFD, ATP10D, MACROH2A2, PDZD8, EBNA1BP2
